CPC002 HA1E 6H-glimepiride-10.0
Homo sapiens, Enrichr library LINCS L1000 Chem Pert

Set type: genes differentially expressed after treatment with a drug or compound
Resource: https://clue.io/

Up-regulated or higher (104):
ABI2, ACBD3, AHCYL2, ALDH7A1, ALG12, ALG8, ANXA2P1, ATP6V0A1, BRD3OS, CD164, CEP76, COPS7B, CXCL2, CXCR5, CYP51A1, DBI, DNAI2, DTNA, ENTREP3, ERG, FAM162A, GAPDH, GINS3, GMFB, GRIK1,
GTF3C2, HAVCR1, HMGA2, HNRNPH3, HTR5A, HUNK, HUS1, ICAM2, IDS, IDUA, IGHM, IL27RA, IPO9, ITCH, ITGA7, ITGB5, ITSN1, JAG2, JPT2, KAT7, KCNA10, KCNA2, KCND3, KHDRBS3, KIF22,
KLHL26, KLHL9, KNG1, KRIT1, MAP7D1, MARS1, MLEC, MTCL1, NEU2, NFKBIB, NPEPL1, NPHP4, NPTN, NPTX1, NR4A3, NSUN6, OGT, PCNA, PHKA1, PKLR, PPP1R13L, PPP1R14B, PRAF2, PRAMEF11, PRPF18,
REEP4, REEP5, RELB, RFPL2, RFX1, RGS5, RPA1, RPL18, RREB1, RTN3, SEC63, SLC14A2, SOS2, SOX11, TBC1D1, TCF12, TCF21, TCF3, TEAD3, TM4SF1, TM9SF1, TRAM2, TXNRD1, UCP3, USP15,
WASHC3, YME1L1, ZNF148, ZNF362

Down-regulated or lower (49):
ABHD5, ADCY2, ADGRB1, AKR1C1, AMBN, APBB2, APEH, ARHGAP25, ARPP19, ASGR2, ASMT, ATG12, ATG3, ATP5PO, ATP6V0A2, ATXN7L1, BABAM2, BAHD1, BCL7A, CACNB1, CAMSAP1, CD33, CD55, CD68, CD7,
CHKA, CHRD, CLDN7, CNTNAP1, COMT, CPS1, CPS1-IT1, DNAJC9, DYNC2LI1, DZIP1, EGLN3, EHD1, EIF1AX, ETV5, GABRA4, GCAT, HADHA, KIF20A, NMT1, PGRMC1, PPP1R17, RAE1, TPD52L2, ZNF287
